Set: ST-4029573
Species: Homo sapiens
Database: Enrichr library LINCS L1000 Chem Pert Consensus Sigs
Set type: genes differentially expressed after treatment with a drug or compound
Resource: https://maayanlab.cloud/sigcom-lincs/#/Download

Up-regulated or higher (244):
A2M, ABCC4, ACP5, ACSM3, ADO, AHSA1, AKAP12, AKAP8L, AKR1B1, ALDH1A2, ALOX15B, ANGPT2, ANKRD11, ANO1, APOLD1, ARC, ARG2, ARPP19, ATF3, ATG101, AZGP1, BAG3, BAMBI, BCL7B, BHLHE41,
BMP2, BRD2, BRD4, C1QA, CASP2, CBR3, CCND2, CD38, CD74, CD9, CDKN1A, CDKN1B, CHMP4A, CHORDC1, CHST11, CLGN, CNOT4, COCH, COL15A1, COL5A1, COL6A2, COPS7A, CRISPLD2, CSGALNACT1, CSNK1E,
CSRP1, CXCL8, DDIT3, DDIT4, DHRS2, DKK4, DLK1, DNAJB1, DNMBP, DPH2, DUSP1, DUSP5, DUSP6, E2F2, ECM1, EDNRA, EFNB2, EGFL6, EGR1, EGR2, EGR3, EGR4, EIF3D, EIF3G, EIF3L,
EIF5A, ELF4, ENO3, ETS2, FEM1C, FGL2, FHL2, FMO1, FOS, FOSB, FOSL1, FOSL2, FZD10, GADD45A, GADD45B, GEM, GLA, GLRX2, GMPR, GRB7, GREB1, GUCY1A1, GUCY1B1, HBEGF, HEY1,
HIC2, HLA-DRB1, HMGCS1, HMOX1, HOXD1, HSPA12A, HSPA1A, HSPA6, HSPA8, HSPH1, ICAM2, IER2, IER3, IER5, IFI27, IGLL1, IL11, IL6R, IRF1, ISG20, ISLR, JMJD6, JUN, JUNB, KEAP1,
KLF10, KLF2, KLF5, KLK11, KRT13, KRT14, KRT17, KRT5, KRT6A, KYNU, LANCL2, LAPTM4B, LDOC1, LGALS3, LRRC17, MAFF, MAFG, MAGEA12, MAGEA3, MAGEA4, MAGEA6, MCL1, MCOLN1, MDK, MIA,
MSMB, MSN, MT1X, MUC16, MYBPC2, NAA15, NBL1, NEFH, NETO2, NFE2L2, NGDN, NID2, NR0B1, NR4A1, NR4A2, NTRK2, ODC1, OGN, PCDH9, PDGFC, PEG3, PELI1, PENK, PFKFB3, PHLDA1,
PHLDA2, PLK2, PMEPA1, PPIF, PPP1R13B, PPP1R15A, PSMD12, PTHLH, PTN, PTP4A3, RAB21, RAE1, RBM38, RBP1, RELB, RGS5, RNF167, RRAD, RRS1, SCG5, SCUBE2, SELE, SERPINB2, SERPINH1, SFN,
SFRP1, SFRP4, SFTPA2, SGK1, SIK1, SOX17, SP2, SPARCL1, SPRY1, SPRY4, SQSTM1, SRGN, STK10, TAC1, TACSTD2, TAPBPL, TBC1D31, TBL2, TDO2, TEX10, TFPI2, TGFA, TIPARP, TMEM51, TOMM34,
TSPYL5, TWIST1, TXNL4B, TXNRD1, UCHL1, UPP1, VWF, WDR91, WT1, YRDC, ZFP36, ZNF134, ZNF274, ZNF329, ZNF331, ZNF562, ZNF586, ZSCAN18, ZW10

Down-regulated or lower (246):
NEDD9, SREBF1, B4GAT1, HPGD, PDGFRA, ZG16, TFRC, CARMIL1, LEPR, PAN2, HSD17B6, TNFSF10, PIH1D1, MFAP5, KDM5D, MYO1B, EFHD1, S100A8, ALDH3A2, REG1A, TFPI, ADH1C, IFITM3, FBP1, PSG5,
CES2, NR2F6, ADIRF, AKR1C3, REG3A, RTN3, CXADR, ANG, PLAC8, NFATC3, PDCD4, ANOS1, RARRES2, TSPAN13, KRT20, WNT5A, DGKA, SELENBP1, CAPG, FUT9, LOX, CFB, MAOA, SLCO4A1, PLAAT3,
CYP3A5, PLS3, SERPINF1, CA2, NEK7, SLC17A9, RAB25, SVEP1, HSDL2, ADH1B, CTSH, NHERF1, AOX1, NACC2, S100P, SDC2, CEACAM6, UNC13B, CLCA1, C4BPB, FABP1, AGR2, PHACTR2, HLTF, PTGES,
CITED2, PTX3, AMIGO2, PLIN1, SLC35E2B, CKB, GALNT6, CHI3L1, CYFIP2, SLC39A8, NPDC1, PLAAT4, DSTN, CD99, IFITM2, MSRB1, RAB4A, MDFIC, CALR, ADCY9, FLNB, LASP1, MYBL2, NQO2, IGFBP2,
FMO5, MMP9, SORBS2, STON1, CCNG1, ASS1, HEBP2, SLC1A1, CEP70, HOXC6, STMN2, RGS10, TOX3, ARL6IP1, POLR2L, CERS2, IFITM1, RAB23, MREG, SPINK4, CEP57, NUPR1, CEACAM1, PGAM1, GALNT12,
FSTL1, SLC1A3, APOD, ACSF2, CFH, SULT1C2, PCK1, DDX3Y, EXPH5, ABLIM1, PTGIS, RUFY2, PLK1, LITAF, RPS6KA2, ADA, CRYBG1, GRHPR, CPS1, RNF130, DCK, SALL2, MAP2K6, BCL11A, DBI,
IL32, TRIM22, FBLN1, GAS1, TFF3, EPB41L4B, COBLL1, AGT, MRPL34, CPD, INSM1, PTTG1, PSIP1, EPS8L2, PLEKHF2, HACD1, CCNE2, TTC39A, DCPH1, ATP10A, SERPINE2, ENPP2, SCD, UGT2B15, MYO6,
KIF20A, RPS27L, EFEMP1, DPYD, CCNB1, FGF7, NNMT, CA12, CFD, CLIC3, PCSK6, TOP2A, GREM1, GOLM1, IMPA2, CERS6, TMT1A, TSPAN6, GSTM3, CEACAM5, SLC5A6, PRP4K, PID1, PLS1, AKAP11,
TPM4, SKP2, SPINK1, ACO1, CALD1, PSAT1, ABCD3, PNMA2, LMAN1, UGT2B17, CAMK2N1, DUOX2, PCYOX1, ROCK1, TFF1, CCL19, ACSL1, LY75, F5, CAV2, KCNN4, ECI2, FZD6, NUP210, CTSC,
ALDOB, FCGBP, PPL, MMP12, SMPDL3A, CYB5A, GRAMD2B, MUC4, RBP4, ST6GAL1, ADAMDEC1, SERPING1, HNMT, NDUFA3, TMEM106C, TOB1, S100A9, CRLF1, RGS13, LGALS4, BAD
